Gene list: NIBAN3
Species: Homo sapiens
Database: Harmonizome dataset LINCS L1000 CMAP CRISPR Knockout Consensus Signatures
Description: niban apoptosis regulator 3 (NCBI Entrez Gene Database, 199786)
Link: https://ncbi.nlm.nih.gov/gene/199786
Set type: gene perturbation
Association: gene-gene associations by differential expression of gene A following perturbation of gene B
Measurement: gene expression by L1000 assay

Increased expression (250):
TIMM22, SMC1A, XIC, SERPINB2, S100P, AGR2, MAP7, CHAC1, BAMBI, DDIT3, MYCN, JAG1, APOD, SLC12A2, SVIL, CLGN, PENK, DPYSL2, TARP, FBXO11, DKK1, COG7, TUFT1, SNAP25, EFNB2,
IER5, MAT2A, H2BC5, RPS27L, DEGS1, THBS1, SPINK2, HTRA1, HSPA1A, TENT5A, CYP1B1, ARHGAP29, AKR1B1, DAPK1, NRCAM, STK26, ANXA4, GATA6, TNFAIP3, WASHC4, PEG10, SYNE1, FIS1, CALB1, PLAAT3,
TKTL1, FBN2, RELB, OSR2, ABCG1, KDM6A, SPOCK1, AKAP9, HMOX1, HERPUD1, NAV3, AFF1, CRIPT, GRWD1, COMMD3, PTK2B, NVL, MORC4, USP9X, GPRC5B, MAST4, COMP, PLK2, SPATA20, PSMC2,
PIR, MEIS1, ODC1, DEPTOR, CHMP4A, ING3, ARMCX6, COL4A5, PAN2, BHLHE41, AMIGO2, PTHLH, MSMB, KLHL21, ICAM2, TOB1, CASD1, CITED2, HOXC10, IFI6, OFD1, ACTA2, SNRPG, CEBPG, CMAHP,
PRUNE2, AQP3, GADD45A, PTP4A1, CSTA, FAM107A, ENC1, ADAM9, DRG1, MS4A6A, NPR3, H2BC12, DPP4, GALNT1, GAS6, NOTCH2NLA, TENT5C, CRY1, TJP2, CAMK2N1, TES, KCTD12, IFI27, BASP1, PYCARD,
RIN2, CSRP1, RAB32, PPM1D, C1GALT1, LTBP2, VPS13A, NAT1, CCL20, ARHGAP22, FOXC1, SELPLG, LARP6, COX7A1, MYO6, UPK1B, AVPI1, USP48, SMURF2, CNOT4, TSLIG3A, SLC14A1, PERP, STATH, ST18,
GGT1, STAMBP, ANKRD12, SPAG1, MGST3, PRR4, JUNB, CTH, NEFH, NPIPB3, SEC31A, HSPA8, TDRD7, SIX1, CHIC2, SCN3A, SLC3A1, LIN7A, S100A10, ZMYM5, ITM2A, LRPPRC, SAR1B, CFD, AMACR,
H1-2, SOCS6, LITAF, FXYD2, NR0B1, PSME4, OAZ3, DNAJB1, DES, CRYAB, FAR2, RBPMS, AKAP8L, TBC1D31, ZNF222, PLPP1, S100A4, ARHGEF2, FNBP1L, SLC22A3, NOP53, DDX3X, CGGBP1, SNHG32, HSF2,
RIT1, CAPN2, CALCOCO2, WASL, WDR47, NDUFB2, KLK11, SMR3B, TTLL7, DNMBP, ME1, SLC16A4, CLEC3B, KCNJ16, FTH1, FGFR1, IPO13, SLC18A1, PLAAT4, CXCL5, YPEL5, ACSL3, STEAP1, BAZ2B, ARMCX1,
ITGAV, HDAC9, TM4SF20, TFPI2, DAB2, TRAPPC3, SERPINE1, CYP1A1, PRKACB, ALDH3B1, ITGB4, PIAS2, UBR4, NDRG1, SPATA2, NEDD4, NEDD9, SLC2A6, TMEM185B, WASHC3, TIPARP, ISCU, S100A11, ZNF329, R3HDM2

Decreased expression (250):
DNAJA3 CA2 EEF1A2 CHI3L1 CYP4B1 EIF1AY CD40 CFI EIF5A ID1 CXCL14 AZGP1 SELENOP SIRT3 ALB PRDX2 ARID4A SERPINB9 NID1 GSTT1 RPS4Y1 SERPINA1 C4BPA NMU KDM5D
FABP4 A2M CXCL12 SELENBP1 LMNB1 SDC2 NTRK2 ESR1 MPZL2 GLUL CBS MMP9 ARNT2 ADH1C TMEM158 COL18A1 IGFBP2 SFRP1 TACSTD2 ORM1 EGR2 LEF1 SCNN1A FGFR2 SSBP2
NUCKS1 CD200 KRT5 OLFM4 IFITM3 APOA1 PCOLCE GATM SCGB1D2 SPINK5 IGF1 RAB25 EPHX1 LMO2 ANOS1 KRT15 CLEC7A ANPEP TBC1D9 KRT13 ATP6V1D RGCC PDZK1IP1 SERPINA3 WEE1
GRB7 MARCKSL1 KRT19 ETFB CDC20 SERPINB4 SORD PITX1 DHCR24 DPYSL3 NES PXDN SPRR3 ZFP36L1 GAL TMT1A DAXX SFTPA2 TMEM176B CLIC5 COL3A1 SLC43A3 ITIH2 SPON1 TMEM204
SIAH2 ALDH5A1 IGFBP4 GBP1 CX3CL1 PLAT EXPH5 RETREG1 CFH ACAD8 POU2AF1 EIF5 CRABP2 CLCA4 ADAM19 CYP26A1 LY6D GZMB OLFM1 FGFR3 STAT3 GPC3 TFRC COL11A1 SLC25A37
ID4 BCL6 SLCO4A1 CADPS2 ASF1B PSMC3 SERPINB5 POLR2I CRABP1 MMP12 EDNRB PRSS16 PTCH1 HSD17B2 ACTB HLA-DPA1 GABRP INSR AURKB FZD10 LCP1 CHST15 MT1HL1 ILK MME
KRT6B ACADVL TFR2 LGALS13 IFI16 PPP2R5C APLP2 ACSL5 MT1H HYOU1 COL6A2 PEA15 PON3 HNRNPA0 RARRES2 TCF4 DENND1B S100A2 LAPTM5 FGG C5AR1 NETO2 TFPI WNT5A CD53
SLC26A2 CHN1 PID1 FARSA COL6A1 C1R HMBS SHOX2 SEMA3C NOP16 IMPA2 GRAMD1C PTPRZ1 HTR3A AIM2 NAP1L4 RHOBTB3 SMYD2 PDE4A EDN3 FOXO1 LTF EIF4G1 DHRS3 MXRA5
CAPNS1 RUBCNL AP2M1 MT2A RAD23A DSG3 JCHAIN HYAL1 CD93 MT1E NLGN4X NELL2 ANKS1B SLC39A8 CYP2B6 TCL1A CDC37 SAMSN1 KRT18 MYBL1 EHD3 HS3ST1 ALPL APOB SLC19A1
LEPROT PAFAH1B3 NDC80 BAX CHST2 HBB APOH FKBP10 IL17RB TMED9 GREM1 RAPSN HEY1 NT5DC2 TM4SF1 HPGD STK17A MSX1 IL27RA MPP1 AMMECR1 ACP5 PRMT2 OBSL1 SERPINA5
